8-Hydroxyquinoline_CHP-212
Homo sapiens, Harmonizome dataset Tahoe Therapeutics Tahoe 100M Perturbation Atlas

8-Hydroxyquinoline perturbation in CHP-212 cell line (Tahoe Therapeutics)

Set type: drug perturbation
Association: gene-drug perturbation associations by differential expression of gene following drug perturbation
Measurement: gene expression by RNA-seq

Increased expression (100):
- LSAMP (limbic system associated membrane protein)
- VCL (vinculin)
- PTPRD (protein tyrosine phosphatase receptor type D)
- DDX1 (DEAD-box helicase 1)
- IGF2 (insulin like growth factor 2)
- EXT1 (exostosin glycosyltransferase 1)
- LRFN5 (leucine rich repeat and fibronectin type III domain containing 5)
- LINGO2 (leucine rich repeat and Ig domain containing 2)
- FNDC3B (fibronectin type III domain containing 3B)
- RAD51B (RAD51 paralog B)
- REV3L (REV3 like, DNA directed polymerase zeta catalytic subunit)
- PRKCA (protein kinase C alpha)
- CDH10 (cadherin 10)
- RIGI (RNA sensor RIG-I)
- MSI2 (musashi RNA binding protein 2)
- RBPJ (recombination signal binding protein for immunoglobulin kappa J region)
- DGKH (diacylglycerol kinase eta)
- UNC5C (unc-5 netrin receptor C)
- DACH2 (dachshund family transcription factor 2)
- DTNA (dystrobrevin alpha)
- PCDH15 (protocadherin related 15)
- ZSWIM6 (zinc finger SWIM-type containing 6)
- NR4A3 (nuclear receptor subfamily 4 group A member 3)
- PABPC1 (poly(A) binding protein cytoplasmic 1)
- AUTS2 (activator of transcription and developmental regulator AUTS2)
- VMP1 (vacuole membrane protein 1)
- NALF1 (NALCN channel auxiliary factor 1)
- PRKG1 (protein kinase cGMP-dependent 1)
- NFIB (nuclear factor I B)
- HILPDA (hypoxia inducible lipid droplet associated)
- PTPRG (protein tyrosine phosphatase receptor type G)
- FAM13A (family with sequence similarity 13 member A)
- SDK1 (sidekick cell adhesion molecule 1)
- ATXN1 (ataxin 1)
- RNF150 (ring finger protein 150)
- RBM39 (RNA binding motif protein 39)
- FHIT (fragile histidine triad diadenosine triphosphatase)
- LRBA (LPS responsive beige-like anchor protein)
- PTPRK (protein tyrosine phosphatase receptor type K)
- MBNL2 (muscleblind like splicing regulator 2)
- INTS6 (integrator complex subunit 6)
- USP3 (ubiquitin specific peptidase 3)
- WDR45B (WD repeat domain 45B)
- ZCCHC7 (zinc finger CCHC-type containing 7)
- B3GALT1 (beta-1,3-galactosyltransferase 1)
- P4HB (prolyl 4-hydroxylase subunit beta)
- P4HA1 (prolyl 4-hydroxylase subunit alpha 1)
- ATP2B4 (ATPase plasma membrane Ca2+ transporting 4)
- LPP (LIM domain containing preferred translocation partner in lipoma)
- SMURF2 (SMAD specific E3 ubiquitin protein ligase 2)
- DNM3 (dynamin 3)
- TRIB2 (tribbles pseudokinase 2)
- BMPR2 (bone morphogenetic protein receptor type 2)
- SLC38A2 (solute carrier family 38 member 2)
- GPRC5A (G protein-coupled receptor class C group 5 member A)
- RAB6A (RAB6A, member RAS oncogene family)
- DPH6 (diphthamine biosynthesis 6)
- PCDH17 (protocadherin 17)
- IMMP2L (inner mitochondrial membrane peptidase subunit 2)
- ZMIZ1 (zinc finger MIZ-type containing 1)
- COL4A5 (collagen type IV alpha 5 chain)
- FERMT2 (FERM domain containing kindlin 2)
- STK38L (serine/threonine kinase 38 like)
- AKAP10 (A-kinase anchoring protein 10)
- SKIL (SKI like proto-oncogene)
- RABGEF1 (RAB guanine nucleotide exchange factor 1)
- SMAD6 (SMAD family member 6)
- AGAP1 (ArfGAP with GTPase domain, ankyrin repeat and PH domain 1)
- IGFBP3 (insulin like growth factor binding protein 3)
- SOX5 (SRY-box transcription factor 5)
- SP100 (SP100 nuclear body protein)
- KCNQ5 (potassium voltage-gated channel subfamily Q member 5)
- PLPP1 (phospholipid phosphatase 1)
- MED13L (mediator complex subunit 13L)
- DDIT4 (DNA damage inducible transcript 4)
- HOMER1 (homer scaffold protein 1)
- FAM168A (family with sequence similarity 168 member A)
- CDKAL1 (CDKAL1 threonylcarbamoyladenosine tRNA methylthiotransferase)
- PDLIM5 (PDZ and LIM domain 5)
- RALYL (RALY RNA binding protein like)
- ST6GALNAC3 (ST6 N-acetylgalactosaminide alpha-2,6-sialyltransferase 3)
- PPM1D (protein phosphatase, Mg2+/Mn2+ dependent 1D)
- HIVEP2 (HIVEP zinc finger 2)
- NCAM2 (neural cell adhesion molecule 2)
- BNIP3L (BCL2 interacting protein 3 like)
- AKT3 (AKT serine/threonine kinase 3)
- STXBP4 (syntaxin binding protein 4)
- XKR6 (XK related 6)
- GLCCI1 (glucocorticoid induced 1)
- PARD3B (par-3 family cell polarity regulator beta)
- MMP16 (matrix metallopeptidase 16)
- VDAC1 (voltage dependent anion channel 1)
- MCL1 (MCL1 apoptosis regulator, BCL2 family member)
- SAMD5 (sterile alpha motif domain containing 5)
- ACTR3 (actin related protein 3)
- LRRFIP1 (LRR binding FLII interacting protein 1)
- TPM4 (tropomyosin 4)
- TOP1 (DNA topoisomerase I)
- MYO6 (myosin VI)
- ZNF609 (zinc finger protein 609)

Decreased expression (100):
- PTMA (prothymosin alpha)
- PLAT (plasminogen activator, tissue type)
- RPL19 (ribosomal protein L19)
- COL1A1 (collagen type I alpha 1 chain)
- ACTG1 (actin gamma 1)
- EIF1 (eukaryotic translation initiation factor 1)
- TRIO (trio Rho guanine nucleotide exchange factor)
- CTNNB1 (catenin beta 1)
- DSCAM (DS cell adhesion molecule)
- RPL37A (ribosomal protein L37a)
- ITPRID2 (ITPR interacting domain containing 2)
- FMN1 (formin 1)
- RPL23 (ribosomal protein L23)
- RPLP1 (ribosomal protein lateral stalk subunit P1)
- GBE1 (1,4-alpha-glucan branching enzyme 1)
- LIMS1 (LIM zinc finger domain containing 1)
- RPS3 (ribosomal protein S3)
- HNRNPA2B1 (heterogeneous nuclear ribonucleoprotein A2/B1)
- TPT1 (tumor protein, translationally-controlled 1)
- TMSB10 (thymosin beta 10)
- SPTBN1 (spectrin beta, non-erythrocytic 1)
- ZFAND3 (zinc finger AN1-type containing 3)
- SET (SET nuclear proto-oncogene)
- B2M (beta-2-microglobulin)
- RPL7 (ribosomal protein L7)
- PRRC2C (proline rich coiled-coil 2C)
- LMNA (lamin A/C)
- TPR (translocated promoter region, nuclear basket protein)
- SMARCC1 (SWI/SNF related BAF chromatin remodeling complex subunit C1)
- RPS6 (ribosomal protein S6)
- RPS12 (ribosomal protein S12)
- TBX2 (T-box transcription factor 2)
- RPL34 (ribosomal protein L34)
- DDX17 (DEAD-box helicase 17)
- DST (dystonin)
- HSP90B1 (heat shock protein 90 beta family member 1)
- HIF1A (hypoxia inducible factor 1 subunit alpha)
- CLTC (clathrin heavy chain)
- RPL38 (ribosomal protein L38)
- NPM1 (nucleophosmin 1)
- TPST1 (tyrosylprotein sulfotransferase 1)
- RPL7A (ribosomal protein L7a)
- H3-3B (H3.3 histone B)
- DNAJC5 (DnaJ heat shock protein family (Hsp40) member C5)
- SCN9A (sodium voltage-gated channel alpha subunit 9)
- HNRNPH1 (heterogeneous nuclear ribonucleoprotein H1)
- EIF5B (eukaryotic translation initiation factor 5B)
- HAND2 (heart and neural crest derivatives expressed 2)
- ARID5B (AT-rich interaction domain 5B)
- LUC7L3 (LUC7 like 3 pre-mRNA splicing factor)
- FNBP1 (formin binding protein 1)
- PLEKHA5 (pleckstrin homology domain containing A5)
- FTL (ferritin light chain)
- RPL8 (ribosomal protein L8)
- EIF3A (eukaryotic translation initiation factor 3 subunit A)
- BOD1L1 (biorientation of chromosomes in cell division 1 like 1)
- RPL18 (ribosomal protein L18)
- NUCKS1 (nuclear casein kinase and cyclin dependent kinase substrate 1)
- MYCN (MYCN proto-oncogene, bHLH transcription factor)
- HSP90AA1 (heat shock protein 90 alpha family class A member 1)
- SSB (small RNA binding exonuclease protection factor La)
- CD55 (CD55 molecule (Cromer blood group))
- BNIP3 (BCL2 interacting protein 3)
- SEPTIN7 (septin 7)
- RPL26 (ribosomal protein L26)
- EPRS1 (glutamyl-prolyl-tRNA synthetase 1)
- NIPBL (NIPBL cohesin loading factor)
- KIF5B (kinesin family member 5B)
- RPS8 (ribosomal protein S8)
- EIF4A1 (eukaryotic translation initiation factor 4A1)
- TAF1D (TATA-box binding protein associated factor, RNA polymerase I subunit D)
- EEF1G (eukaryotic translation elongation factor 1 gamma)
- MYH10 (myosin heavy chain 10)
- SSH1 (slingshot protein phosphatase 1)
- NFX1 (nuclear transcription factor, X-box binding 1)
- CALR (calreticulin)
- ERC1 (ELKS/RAB6-interacting/CAST family member 1)
- KLF6 (KLF transcription factor 6)
- CIRSR (corepressor of RBPJ and splicing regulator)
- NKTR (natural killer cell triggering receptor)
- ZC3H13 (zinc finger CCCH-type containing 13)
- SYT1 (synaptotagmin 1)
- GAPDH (glyceraldehyde-3-phosphate dehydrogenase)
- NFE2L1 (NFE2 like bZIP transcription factor 1)
- RPS2 (ribosomal protein S2)
- NRG1 (neuregulin 1)
- RPL17-C18orf32 (RPL17-C18orf32 readthrough)
- NAMPT (nicotinamide phosphoribosyltransferase)
- GNG2 (G protein subunit gamma 2)
- HNRNPU (heterogeneous nuclear ribonucleoprotein U)
- RPS17 (ribosomal protein S17)
- ATP1B3 (ATPase Na+/K+ transporting subunit beta 3)
- NCOR1 (nuclear receptor corepressor 1)
- SLC25A37 (solute carrier family 25 member 37)
- ST13 (ST13 Hsp70 interacting protein)
- NAP1L1 (nucleosome assembly protein 1 like 1)
- RPS27A (ribosomal protein S27a)
- ADGRG6 (adhesion G protein-coupled receptor G6)
- ITFG1 (integrin alpha FG-GAP repeat containing 1)
- CWC27 (CWC27 spliceosome associated cyclophilin)
